Organism: Homo sapiens
Source: Enrichr library Old CMAP
Set type: genes differentially expressed after treatment with a drug or compound
Resource: http://www.broadinstitute.org/cmap/

Up-regulated or higher (100):
- ABHD2 (abhydrolase domain containing 2, acylglycerol lipase)
- ADAM22 (ADAM metallopeptidase domain 22)
- ADAM5 (ADAM metallopeptidase domain 5 (pseudogene))
- ALS2CL (ALS2 C-terminal like)
- ARHGEF17 (Rho guanine nucleotide exchange factor 17)
- ARTN (artemin)
- ATP6V1C1 (ATPase H+ transporting V1 subunit C1)
- ATP6V1D (ATPase H+ transporting V1 subunit D)
- BCL2A1 (BCL2 related protein A1)
- BHMT2 (betaine--homocysteine S-methyltransferase 2)
- BRINP2 (BMP/retinoic acid inducible neural specific 2)
- CADM3 (cell adhesion molecule 3)
- CAMK2G (calcium/calmodulin dependent protein kinase II gamma)
- CASP10 (caspase 10)
- CATSPERZ (catsper channel auxiliary subunit zeta)
- CCND2 (cyclin D2)
- CCRL2 (C-C motif chemokine receptor like 2)
- CD52 (CD52 molecule)
- CEMIP (cell migration inducing hyaluronidase 1)
- CHRM5 (cholinergic receptor muscarinic 5)
- CHRNA4 (cholinergic receptor nicotinic alpha 4 subunit)
- CHRNA9 (cholinergic receptor nicotinic alpha 9 subunit)
- CNN1 (calponin 1)
- COL10A1 (collagen type X alpha 1 chain)
- COL9A3 (collagen type IX alpha 3 chain)
- CSF1 (colony stimulating factor 1)
- CYP2C9 (cytochrome P450 family 2 subfamily C member 9)
- CYP2D6 (cytochrome P450 family 2 subfamily D member 6 (gene/pseudogene))
- DCTN2 (dynactin subunit 2)
- DEFA4 (defensin alpha 4)
- DMXL2 (Dmx like 2)
- DOK1 (docking protein 1)
- DOK3 (docking protein 3)
- EFNA3 (ephrin A3)
- EGR3 (early growth response 3)
- FAS (Fas cell surface death receptor)
- FBXW10B (F-box and WD repeat domain containing 10B)
- FCER1A (Fc epsilon receptor Ia)
- FGF18 (fibroblast growth factor 18)
- FGFR1 (fibroblast growth factor receptor 1)
- FRMPD1 (FERM and PDZ domain containing 1)
- FRS3 (fibroblast growth factor receptor substrate 3)
- GJB3 (gap junction protein beta 3)
- GLUL (glutamate-ammonia ligase)
- GPD2 (glycerol-3-phosphate dehydrogenase 2)
- GREB1 (growth regulating estrogen receptor binding 1)
- GRK2 (G protein-coupled receptor kinase 2)
- GRK4 (G protein-coupled receptor kinase 4)
- HABP4 (hyaluronan binding protein 4)
- HLA-DQB1 (major histocompatibility complex, class II, DQ beta 1)
- HMGA1 (high mobility group AT-hook 1)
- HRG (histidine rich glycoprotein)
- IL2RG (interleukin 2 receptor subunit gamma)
- IQCC (IQ motif containing C)
- KLHL1 (kelch like family member 1)
- LMF2 (lipase maturation factor 2)
- LOC26102
- LRRK1 (leucine rich repeat kinase 1)
- MAX (MYC associated transcriptional regulator X)
- MBD3 (methyl-CpG binding domain protein 3)
- MFAP3L (microfibril associated protein 3 like)
- MINAR1 (membrane integral NOTCH2 associated receptor 1)
- MOCS1 (molybdenum cofactor synthesis 1)
- MORC1 (MORC family CW-type zinc finger 1)
- MST1 (macrophage stimulating 1)
- MTRF1L (mitochondrial translation release factor 1 like)
- MYBL1 (MYB proto-oncogene like 1)
- NUDCD3 (NudC domain containing 3)
- OPA3 (outer mitochondrial membrane lipid metabolism regulator OPA3)
- PBX2 (PBX homeobox 2)
- PGR (progesterone receptor)
- PLK3 (polo like kinase 3)
- PRKDC (protein kinase, DNA-activated, catalytic subunit)
- PTP4A3 (protein tyrosine phosphatase 4A3)
- RAD54L2 (RAD54 like 2)
- RELB (RELB proto-oncogene, NF-kB subunit)
- RND1 (Rho family GTPase 1)
- RPL35A (ribosomal protein L35a)
- SBF1 (SET binding factor 1)
- SCN1A (sodium voltage-gated channel alpha subunit 1)
- SLC24A3 (solute carrier family 24 member 3)
- SLC7A8 (solute carrier family 7 member 8)
- SPRY4 (sprouty RTK signaling antagonist 4)
- TBC1D5 (TBC1 domain family member 5)
- TENT5C (terminal nucleotidyltransferase 5C)
- TMEFF1 (transmembrane protein with EGF like and two follistatin like domains 1)
- TNS1 (tensin 1)
- TNXB (tenascin XB)
- TSPAN1 (tetraspanin 1)
- TTC38 (tetratricopeptide repeat domain 38)
- UCN (urocortin)
- WAPL (WAPL cohesin release factor)
- WDR62 (WD repeat domain 62)
- WDR91 (WD repeat domain 91)
- WIPF1 (WAS/WASL interacting protein family member 1)
- YIPF4 (Yip1 domain family member 4)
- ZNF277 (zinc finger protein 277)
- ZNF609 (zinc finger protein 609)
- ZNF639 (zinc finger protein 639)
- ZZEF1 (zinc finger ZZ-type and EF-hand domain containing 1)

Down-regulated or lower (100):
ABLIM3 AHDC1 BCORL1 DNAJC28 ZNF446 PARP16 ADAM2 H4C6 TEAD3 HIVEP3 H2AC17 VLDLR ZNF862 NPIPB15 KCNK12 HDHD3 USP27X GTF2A1 IL17RA LMBR1L GIT1 MAFG DDX54 SHARPIN SAYSD1
PHC1 SPINK5 ARHGAP24 TAF5L XYLT2 CLCF1 FBXL6 CDK20 H1-5 ZNF668 CPTP PPP2R1A PIGQ ADCY7 JMJD4 DSPP ODZ3 SEMA4D WNT10B SAV1 FGF23 METTL16 LTBP2 C6orf47 EPB41L5
ID1 ALKBH4 CYP1A1 ATP8B2 HAMP C5 MAB21L4 H4C1 CAMKMT AMH GNG4 RPS6KA1 CD83 IRF1 GSTT1 ARR3 IGFBP6 ANXA1 LOC171220 COX6A2 DFFB MBTPS2 KCNS1 TET3 NUBP1
HMOX1 GPX2 UPK3B KCNN4 EMID1 FBXL15 SLC22A4 PCK1 CSTA GNA13 INPP5J FILIP1L RNF126P1 MTARC1 MAGI1 GRPR DRC4 APOD SPACA9 OLFML2A GTF3C5 NECAP2 RPUSD2 KLC2 LENEP

Set: ketorolac-6489
